Testolactone
Homo sapiens, Harmonizome dataset DeepCoverMOA Drug Mechanisms of Action

Link: https://pubchem.ncbi.nlm.nih.gov/compound/13769
Set type: drug perturbation
Association: gene-small molecule associations by differential expression of gene following small molecule perturbation
Measurement: protein expression by mass spectrometry

High expression (99):
OSGIN1, HMOX1, SRXN1, SAXO6, CYP4F11, FTL, NFE2L2, GCLM, GCLC, SLC7A11, NQO1, SQSTM1, DES, BTBD8, GPC1, CCDC15, ANKRD18B, TXNRD1, ABHD4, KMT2B, GSR, TRIM16, ABCB6, SLC6A6, KDM4D,
UGDH, MAP2, KSR2, ME1, NAV3, PIR, RAP1GAP, TRIM29, TTLL4, ALAS1, AKR1C3, GULP1, CBR3, CTSL, BAHCC1, ASF1A, CTNND2, CLU, GPN3, CA8, POLR1D, ANKRD10, G6PD, FBXO30, ABCC2,
ADAM17, MYH6, IFRD1, FUBP1, NUMBL, DNAJB4, MAFG, NQO2, SYTL3, LRP8, NOP10, EPHX1, PALB2, SFN, GPAT3, RPE, TKT, HOXA9, CCND3, KIAA0232, SERPINE1, FAM110C, PPP2R3A, MAGEA6, TXN,
ALDH3A2, KIAA1217, CHP1, TNFSF9, CCDC32, TSKU, HERPUD1, CAMKK1, SLC6A17, HSBP1, RFFL, GLA, SLC3A2, LIN7A, PRR14L, ZNF697, PALM3, DCHS1, CCDC170, STING1, HYPK, GDF15, LRRC58, IL27RA

Low expression (100):
CEMIP, GREB1L, NR4A2, MXRA7, ENO1, DHRS2, LAMC2, ADGRF1, AZGP1, ARHGAP28, DPYD, ZC3H6, ESAM, ARSG, RAB26, ZNF362, WNT16, COL13A1, MEGF8, TMT1A, RGN, DKK1, SEMA3A, TRIM46, GAS6,
HOXB8, TMEM231, CYP51A1, HS3ST1, NCAM1, PABIR2, ENTR1, DUSP22, NT5E, CYP4V2, C15orf61, FAM171A2, TADA2A, RAPGEF5, SUCLG2, SOX13, ZNF3, HEXD, MPV17, TP53, MT2A, SLC26A2, PARP9, SLC12A4, RCAN1,
CBX7, HBA1, TULP3, TP53I3, FBXL8, IFIT3, CHID1, TBC1D25, HGH1, KATNIP, TANGO2, SEMA4G, SELENOH, SELENOW, EIF2B4, MYH16, NOVA1, AASS, OSBPL7, AXL, RNF185, CNKSR1, LIME1, INHBA, F10,
ZNF658, TMUB2, ABHD10, DENND2B, ZFP62, MT1L, ZBTB4, VIM, DOP1A, SLC16A6, NUDT6, ITGB4, KCNN4, ZNF446, LAMA5, COL14A1, GPX1, ALDH1A3, ZBTB38, RALGAPA1, SLC11A2, RIOX1, COL6A2, PEX7, ARHGEF17
